Organism: Homo sapiens
Source: CM4AI KOLF21J CRISPRi Gene Perturbation Atlas, Harmonizome

Up-regulated genes (226):
AAR2, ABCC11, ABCC9, ACER1, ACOT1, ACSL1, ADAMTSL5, ADRB2, AKNAD1, ALLC, AMIGO3, ANKRD63, ANXA1, ANXA8, APOC2, APOF, ASAP1, ATP13A4, ATP1A4, ATP8B4, AXDND1, B3GNT9, BMX, C11orf91, C20orf202,
CACNG2, CBLN1, CCDC83, CD80, CDH10, CDKN2B, CEBPE, CELA3A, CFAP65, CFC1, CFI, CGA, CHD6, CHTF8, CIDEB, CLEC18A, CLEC4G, COPZ2, COX6A1, CRH, CYBB, CYP4A11, CYSTM1, DBX2, DCAF13,
DDX60, DGCR6, DIP2C, DKK4, DND1, DNTTIP2, DPEP2, ECM1, EDN2, EIF3CL, EIF4E2, ESAM, ETV7, FAM163A, FAM25G, FAM90A24, FDPS, FHDC1, FNDC8, FXYD3, FZD1, GABRR2, GABRR3, GADL1, GALNT9,
GATA6, GBGT1, GBP2, GBP6, GJA4, GLIPR1L2, GLYATL1B, GOLGA8R, GPR12, GUCY2F, H1-6, HCN3, HDAC1, HDAC2, HES3, HPR, HSD17B2, HSPA8, IL18R1, IL1A, IL22RA1, IL36R, IRF2BP2, IRGQ, IZUMO4,
KAZALD1, KCNJ15, KCNJ8, KRT19, LAPTM4A, LCN12, LECT2, LIX1, LMTK2, LRRC47, LTF, LY6H, LZTS1, MAGEA3, MARCOL, MATCAP2, MEFV, MIP, MISP, MKNK1, MRM3, MRPL41, MYBPHL, MYOT, NCLN,
NEMP1, NPC1L1, NPIPB2, NPIPB9, NRAS, NRIP2, OR56A4, ORM2, PAG1, PASD1, PAX7, PBXIP1, PCDHB13, PCDHGB5, PCNP, PDK4, PER1, PGRMC2, PHF24, PKDCC, PLA2G2A, PLA2G2C, PLAC8, PLB1, PLET1,
PNMA6F, POR, PRDM1, PRKD3, PRRT4, PSMD13, PTPN18, PXDC1, RAC3, RETN, RGS11, RNASEK, ROM1, RPS29, RRAD, RTL5, RUMY2, S100Z, SCARA5, SEPTIN1, SERPINB2, SFTPB, SFXN3, SGPP2, SIX2,
SLC10A1, SLC22A2, SLC23A3, SLC35A1, SLC4A1, SLFNL1, SMIM7, SNU13, SPATA22, SST, ST6GALNAC2, STRBP, SYCE2, SYCE3, TAF12, TAF15, TEKT2, TEKTIP1, TF, TIGD3, TLR1, TMEM121, TMEM268, TMEM31, TMPPE,
TMPRSS11D, TNFAIP8, TP53TG5, TPTE, TSC1, TTC36, TTYH2, TUBA8, TULP2, USP35, VAX2, VWA3B, WDR7, WEE2, WFDC10B, WNT3, WNT8B, XPNPEP2, ZACN, ZAR1L, ZFX, ZGPAT, ZNF436, ZNF544, ZNF804A,
ZNF843

Silenced gene: TRIR
